Gene set: BRD-K16670438
Species: Homo sapiens
Database: Harmonizome dataset LINCS L1000 CMAP Chemical Perturbation Consensus Signatures
Set type: small molecule perturbation
Association: gene-small molecule associations by differential expression of gene following small molecule perturbation
Measurement: gene expression by L1000 assay

Increased expression (225):
NAA10, ACOT8, SIVA1, CINP, LAGE3, PQBP1, ZNHIT1, LIN7B, NDUFA3, HADHA, COX5B, HAUS7, IL10RB, SSR4, NDUFA8, HUS1, ATOX1, DNASE2, CPT2, FLRT2, ZNF79, SYK, MRPS31, FKBP14, NENF,
UQCRQ, TSLIG2, EMD, GET3, MGMT, UQCR11, SNAP29, PUS3, GAMT, PPID, ICAM5, ILKAP, PLSCR1, CDK5, TFPT, CLU, HCCS, IRAK4, RBMX2, NDUFB7, TMEM160, ANKRD2, TSEN34, TMEM70, SLC10A3,
NAT1, TBCC, DECR1, TST, ATP5MC1, PFDN6, LACTB2, CARHSP1, ATP5IF1, ZNF576, HSD17B7, TRAPPC2, MOSPD3, FZD8, EFCAB11, FAABTP, PSMB10, IGFLR1, DNAH17, JAM2, SERF2, LAMTOR2, ECHS1, ERG28, ACTL7A,
PLLP, TMUB2, TNNT1, AKIRIN1, LSM7, MXD4, PREB, MFAP4, BUD23, CCDC69, PRSS50, SERPINA1, RABAC1, TSG101, C1orf50, PGBD5, SPAM1, PNPLA3, SPR, ELOB, RMDN1, DNAJC15, U2AF1, TMEM187, IGF1,
C21orf91, SDF2, CLIC5, RNF34, EDEM2, SDHAF1, KATNA1, ASTE1, USP39, BST2, LMAN2, MTERF4, ATP6V0B, RPP14, BCL10, ELP5, UROS, HSPBAP1, ZNF557, ICAM3, CHMP1B, GATC, FANCA, MYOM2, EIF4E2,
COASY, SERPINA5, ERI3, ABT1, SAR1B, GLB1, ATXN7L1, AMH, MRPS15, NDUFB8, TACO1, CAMK1D, PDYN, TNFSF4, SHCBP1L, GTF2E1, TUBA1B, DDN, MAGEC2, GNA15, FADS3, OTULINL, TMA7, CST3, NPPC,
MYL2, URGCP, KLF5, PXMP2, NDUFS7, ALDOC, TRIM15, HEMK1, C19orf53, RBFOX1, BRSK2, ABHD18, NDUFAF1, UBFD1, BAD, GUK1, MOAP1, CSF3, DFFA, AKR7A3, SCNM1, TNNI2, OXSM, GTF3C5, ZMAT5,
CDKN1C, ELP3, ADIRF, PSMA5, CLDN18, TNNI3, ITGB8, ISOC2, CCNP, ACAA1, LDB3, PSMG1, APOA1, MCTS1, MRPL28, MXD3, RPS6KA1, MRPS18A, ATP6V0A2, THAP3, ZFYVE21, ENDOG, ZNF362, ARHGDIG, FER,
OXT, MPPE1, RPL14, TMBIM4, ZDHHC14, JPT1, PTGER4, AP1S1, PSMD13, NANS, POP7, ITPKA, RNF25, MECR, LYL1, FDPS, TNNC2, NTAQ1, ASRGL1, GINS4, EDF1, CAMLG, USP33, MTFR1, TRIP10

Decreased expression (230):
HNRNPU, RO60, GSPT1, MYO10, ADNP2, BCLAF1, FAT1, PTPN12, LINC01963, SMG7, CRIM1, NOL9, CBX5, TCERG1, ENAH, ATXN10, NCOR1, KTN1, TCF7L1, SATB1, NBEA, PHC1, MID2, THAP12, TRIM44,
SREK1, RTN4, NID2, RFX7, SRRM1, COL4A1, ANP32E, MGAM, TJP1, S100A7, HNRNPUL1, ADAM9, USP34, EP400, NFKB1, LRP5L, MLLT3, EMSY, ARHGEF17, ASIC1, ATRX, VPS35L, MAN1C1, NONO, SNX1,
CSGALNACT1, RBFOX2, C2CD3, ROCK1, PHLPP1, TOX3, EIF4B, CDK2AP1, COL1A2, LINC01278, SLC20A2, NCOA1, RBM26, SENP6, ILF3, REPIN1, CKAP4, GJA1, DLG5, C22orf46P, CDC42SE1, MORF4L1, UBE2Z, ARHGAP1, TCIRG1,
PSME3, FOXE3, SMARCA1, ZNF750, KAT7, SUPT16H, ZNF532, MAN1A2, MAGI2, ZNF287, DDX21, NUCLEOLIN, ALG8, KCNA5, ANXA1, SMR3B, KANK2, ERBIN, OBSL1, SLC22A3, RRN3, MAPK6, MYH9, PABPC1, DDX18,
ANP32A, GSAP, DNAJC13, SEC63, RANBP2, ARL4C, HNRNPR, LASP1, CRTC3, ZNF43, ZCWPW1, ARMCX2, WWC3, STAU1, CFAP74, PFN2, CYP24A1, PTMA, PPP6R3, GSE1, LRRC8B, RREB1, SLTM, PTPN11, ESRRG,
ZNF507, THSD7A, SLCO1B3, LTF, DDX42, ATAD2B, RBL2, TPR, LOC100130331, IGFBP1, SF3B2, HIF1A, OR52A1, NSD2, MPDZ, DALRD3, ABCE1, RBM25, SALL2, PLEKHB1, GDI2, PRRC2C, IKZF2, RASA1, CORO7,
CEP350, DGKD, FARP1, HNRNPM, SCRN1, NF1, ABCA1, ENO2, BIN2, LMF1, MAPK1IP1L, DENND4A, USP10, TRIP12, DDX5, PRC1, SLC16A4, DNMT1, RSF1, PACRG, MRPS14, TNF, RPS6KB1, CD2AP, HECW1,
VANGL1, MXRA8, ITM2B, SPIN2A, ZFX, NEU3, IPO9, RAB6A, HDGF, PLAA, PRLR, SOX13, PPP4R1, ANKRD17, USP7, NCKAP1, U2SURP, SF3B1, AKR1B1, FGR, PAPPA2, RELA, SDCBP, RAB36, BBS1,
SDR39U1, COL1A1, ZNF280D, ATF7IP, ERBB2, SRSF3, PPP2R5E, DOCK9, ADNP, IPO5, SRPK1, GCLM, KLHL3, NPAS3, FAM193B, EIF6, MORF4L2, ABCF1, CAPN1, EDAR, CUL4A, MLLT11, PATZ1, TTC28, DDR1,
LY6G5C, FAM168A, SERBP1, DNMBP, SRBD1
